CPC018 HEPG2 6H-trichostatin a-10.0
Homo sapiens, Enrichr library LINCS L1000 Chem Pert

Set type: genes differentially expressed after treatment with a drug or compound
Resource: https://clue.io/

Up-regulated or higher (97):
- NCOA3 (nuclear receptor coactivator 3)
- PSMD9 (proteasome 26S subunit, non-ATPase 9)
- PNLIPRP2 (pancreatic lipase related protein 2 (gene/pseudogene))
- GRK6 (G protein-coupled receptor kinase 6)
- ATP5MG (ATP synthase membrane subunit g)
- AAK1 (AP2 associated kinase 1)
- ZNF862 (zinc finger protein 862)
- AOC3 (amine oxidase copper containing 3)
- CA12 (carbonic anhydrase 12)
- NPY (neuropeptide Y)
- EIF4B (eukaryotic translation initiation factor 4B)
- GTF2H3 (general transcription factor IIH subunit 3)
- ZNF586 (zinc finger protein 586)
- LIMCH1 (LIM and calponin homology domains 1)
- FAM182B (family with sequence similarity 182 member B)
- CRYGC (crystallin gamma C)
- NR0B2 (nuclear receptor subfamily 0 group B member 2)
- ST3GAL6 (ST3 beta-galactoside alpha-2,3-sialyltransferase 6)
- MXI1 (MAX interactor 1, dimerization protein)
- COL18A1 (collagen type XVIII alpha 1 chain)
- ALDH18A1 (aldehyde dehydrogenase 18 family member A1)
- GHR (growth hormone receptor)
- DHRS7 (dehydrogenase/reductase 7)
- CCNA1 (cyclin A1)
- PTK2B (protein tyrosine kinase 2 beta)
- NR2F6 (nuclear receptor subfamily 2 group F member 6)
- ITFG1 (integrin alpha FG-GAP repeat containing 1)
- KATNA1 (katanin catalytic subunit A1)
- ZNF783 (zinc finger protein 783)
- CORO1A (coronin 1A)
- HLA-DQB1 (major histocompatibility complex, class II, DQ beta 1)
- PTPN21 (protein tyrosine phosphatase non-receptor type 21)
- HAB1
- FRS2 (fibroblast growth factor receptor substrate 2)
- ZNF79 (zinc finger protein 79)
- AKR1C2 (aldo-keto reductase family 1 member C2)
- BAX (BCL2 associated X, apoptosis regulator)
- HSPH1 (heat shock protein family H (Hsp110) member 1)
- CIB2 (calcium and integrin binding family member 2)
- CLEC16A (C-type lectin domain containing 16A)
- TCF20 (transcription factor 20)
- EDA (ectodysplasin A)
- ZNHIT2 (zinc finger HIT-type containing 2)
- EDNRA (endothelin receptor type A)
- OLFML2B (olfactomedin like 2B)
- OSGIN1 (oxidative stress induced growth inhibitor 1)
- CALCRL (calcitonin receptor like receptor)
- FBXO24 (F-box protein 24)
- KCNK10 (potassium two pore domain channel subfamily K member 10)
- MMP1 (matrix metallopeptidase 1)
- ZNF91 (zinc finger protein 91)
- NR0B1 (nuclear receptor subfamily 0 group B member 1)
- DLGAP1 (DLG associated protein 1)
- DNTTIP2 (deoxynucleotidyltransferase terminal interacting protein 2)
- TAF9B (TATA-box binding protein associated factor 9b)
- C5 (complement C5)
- ZNHIT6 (zinc finger HIT-type containing 6)
- CRYGA (crystallin gamma A)
- GRN (granulin precursor)
- EMG1 (EMG1 N1-specific pseudouridine methyltransferase)
- COL4A3 (collagen type IV alpha 3 chain)
- DCLK1 (doublecortin like kinase 1)
- BECN1 (beclin 1)
- COL1A1 (collagen type I alpha 1 chain)
- ARHGAP28 (Rho GTPase activating protein 28)
- CLCN7 (Cl-/H+ antiporter 7)
- MELK (maternal embryonic leucine zipper kinase)
- ANKMY1 (ankyrin repeat and MYND domain containing 1)
- IGHM (immunoglobulin heavy constant mu)
- CRH (corticotropin releasing hormone)
- SEC22A (SEC22 homolog A, vesicle trafficking protein)
- CCNA2 (cyclin A2)
- AKAP13 (A-kinase anchoring protein 13)
- DNAH3 (dynein axonemal heavy chain 3)
- RARB (retinoic acid receptor beta)
- KCNJ13 (potassium inwardly rectifying channel subfamily J member 13)
- CRYGB (crystallin gamma B)
- LAMA3 (laminin subunit alpha 3)
- PLPBP (pyridoxal phosphate binding protein)
- USP22 (ubiquitin specific peptidase 22)
- BNIP3 (BCL2 interacting protein 3)
- CAT (catalase)
- STX1A (syntaxin 1A)
- PLS1 (plastin 1)
- ACOX3 (acyl-CoA oxidase 3, pristanoyl)
- CAPN9 (calpain 9)
- LETM1 (leucine zipper and EF-hand containing transmembrane protein 1)
- APOE (apolipoprotein E)
- GLO1 (glyoxalase I)
- DST (dystonin)
- MAP3K4 (mitogen-activated protein kinase kinase kinase 4)
- ARL4C (ARF like GTPase 4C)
- CREG1 (cellular repressor of E1A stimulated genes 1)
- BIRC2 (baculoviral IAP repeat containing 2)
- NEUROG3 (neurogenin 3)
- ARID1A (AT-rich interaction domain 1A)
- CCND2 (cyclin D2)

Down-regulated or lower (105):
PRKCI, AKR1C1, PPP1CA, CAV1, TALDO1, CHD7, METRN, TCERG1, ACTR2, PAN2, USP14, OR10J1, STAT5B, ATG3, APEH, CCDC88A, RFX5, CLN3, CDK5RAP3, BMP4, TMCO1, ALX3, SMNDC1, BEX4, ANKRD12,
BAHCC1, DPYSL4, BBIP1, LPGAT1, MTDH, ARHGEF7, BCR, ADAMTS8, DDX46, CACNA1I, SH3BP5, EIF4A1, HBB, MYO1F, FXYD7, ATP6V1E1, ARID5B, HSPB1, BCL2L10, HFE, FKBP1A, CACNB1, CRYBB1, CAPN1, ASB4,
ARIH2, WDR83OS, CD6, EMC7, ABCE1, CRB1, OXA1L, ARID4B, FAM149B1, HNRNPH2, FHL2, JMJD6, SATB1, TANC2, BMP1, NUSAP1, PREPL, B3GALT1, EP300, AKAP9, ERLIN1, ELF5, FPGT, CD81, CASP3,
AASDHPPT, PGRMC1, ATP5MG, CSNK2A1, PLEKHH3, NOX1, CYFIP2, CUL9, AURKA, FGA, KXD1, AKT3, C3, SLC27A3, COMT, DOCK9, DMAC2L, AP2S1, APOA1, NRSN2, GNPDA1, RFC2, EBP, PCLAF, P3H2,
GABRR2, CCDC81, DCAF6, ZNF148, WNT6
